Organism: Homo sapiens
Source: Enrichr library LINCS L1000 Chem Pert
Set type: genes differentially expressed after treatment with a drug or compound
Resource: https://clue.io/

Up-regulated or higher (34):
SPP1 IGHM VDAC1 DUSP5 IER5 DLK1 IGKV4-1 COL9A3 EGR3 NR4A3 SRGN CD9 GRWD1 TMEM70 GPX3 ENC1 TOX3 SIK1 RGS2 EPCAM ITM2A IGL MXRA7 SCUBE2 SOX9
H1-2 H2BC8 TCFL5 PEG3 ETV5 APBB2 FGG CALM1 C6orf62

Down-regulated or lower (34):
- ACTG2 (actin gamma 2, smooth muscle)
- ALOX15B (arachidonate 15-lipoxygenase type B)
- CD59 (CD59 molecule (CD59 blood group))
- CEACAM6 (CEA cell adhesion molecule 6)
- CRABP2 (cellular retinoic acid binding protein 2)
- CSRP2 (cysteine and glycine rich protein 2)
- CSTA (cystatin A)
- ELK3 (ETS transcription factor ELK3)
- EXOSC4 (exosome component 4)
- FGFBP1 (fibroblast growth factor binding protein 1)
- FPGS (folylpolyglutamate synthase)
- FXYD3 (FXYD domain containing ion transport regulator 3)
- H1-0 (H1.0 linker histone)
- HES1 (hes family bHLH transcription factor 1)
- HOPX (HOP homeobox)
- HOXB7 (homeobox B7)
- HPGD (15-hydroxyprostaglandin dehydrogenase)
- IGF1R (insulin like growth factor 1 receptor)
- IGFBP3 (insulin like growth factor binding protein 3)
- KRT6A (keratin 6A)
- KRT6B (keratin 6B)
- LOC100505650
- MARCKS (myristoylated alanine rich protein kinase C substrate)
- NES (nestin)
- PDHX (pyruvate dehydrogenase complex component X)
- PI3 (peptidase inhibitor 3)
- S100A2 (S100 calcium binding protein A2)
- SERPINB2 (serpin family B member 2)
- SOX4 (SRY-box transcription factor 4)
- SPINK1 (serine peptidase inhibitor Kazal type 1)
- SULT1C2 (sulfotransferase family 1C member 2)
- TNFAIP2 (TNF alpha induced protein 2)
- TNFSF10 (TNF superfamily member 10)
- WFDC2 (WAP four-disulfide core domain 2)

Gene set: LJP009 PC3 24H-XMD-892-1.11
